Organism: Homo sapiens
Source: Enrichr library RummaGEO DrugPerturbations 2025
Set type: genes differentially expressed after treatment with a drug or compound
Resource: https://rummageo.com/

Up-regulated or higher (9):
CASP14 FUT9 GSDMC HAPLN2 IGSF9 ARHGEF26 MPEG1 SYNDIG1 SCNN1A

Down-regulated or lower (8):
APCDD1, GPR82, L3MBTL4, OR4D1, POU3F2, PRDM12, PRKAG3, PYHIN1

Gene list: GSE233679 12 V 3 NICOTINAMIDE HUMAN
Study: GSE233679
